Organism: Homo sapiens
Source: Enrichr library LINCS L1000 Chem Pert
Set type: genes differentially expressed after treatment with a drug or compound
Resource: https://clue.io/

Up-regulated or higher (43):
- BTF3P11 (basic transcription factor 3 pseudogene 11)
- CCL25 (C-C motif chemokine ligand 25)
- MTCL1 (microtubule crosslinking factor 1)
- AKR1C2 (aldo-keto reductase family 1 member C2)
- DNMT3L (DNA methyltransferase 3 like)
- POLR1HASP (POLR1H antisense, pseudogene)
- FGFR4 (fibroblast growth factor receptor 4)
- PCLAF (PCNA clamp associated factor)
- GDI2 (GDP dissociation inhibitor 2)
- DYRK1B (dual specificity tyrosine phosphorylation regulated kinase 1B)
- FDFT1 (farnesyl-diphosphate farnesyltransferase 1)
- DHX9 (DExH-box helicase 9)
- C2CD5 (C2 calcium dependent domain containing 5)
- HOMER2 (homer scaffold protein 2)
- ITGB4 (integrin subunit beta 4)
- APEH (acylaminoacyl-peptide hydrolase)
- BUB1 (BUB1 mitotic checkpoint serine/threonine kinase)
- TPI1 (triosephosphate isomerase 1)
- ASRGL1 (asparaginase and isoaspartyl peptidase 1)
- ZP2 (zona pellucida glycoprotein 2)
- C5 (complement C5)
- CCND1 (cyclin D1)
- JPT2 (Jupiter microtubule associated homolog 2)
- MAIP1 (matrix AAA peptidase interacting protein 1)
- THAP11 (THAP domain containing 11)
- DYNLT3 (dynein light chain Tctex-type 3)
- ZRSR2 (zinc finger CCCH-type, RNA binding motif and serine/arginine rich 2)
- GRM4 (glutamate metabotropic receptor 4)
- ADAM20 (ADAM metallopeptidase domain 20)
- CDHR1 (cadherin related family member 1)
- CALY (calcyon neuron specific vesicular protein)
- NALF2 (NALCN channel auxiliary factor 2)
- CXCL2 (C-X-C motif chemokine ligand 2)
- PRKAG2 (protein kinase AMP-activated non-catalytic subunit gamma 2)
- RAD9A (RAD9 checkpoint clamp component A)
- MNAT1 (MNAT1 component of CDK activating kinase)
- ITGA4 (integrin subunit alpha 4)
- CA14 (carbonic anhydrase 14)
- SLC27A3 (solute carrier family 27 member 3)
- EZH1 (enhancer of zeste 1 polycomb repressive complex 2 subunit)
- BRD3OS (BRD3 opposite strand)
- AGPAT1 (1-acylglycerol-3-phosphate O-acyltransferase 1)
- ZNF839 (zinc finger protein 839)

Down-regulated or lower (31):
ANO1 ANO10 ARFIP1 ATP8B2 ATP8B4 BNIP3 C2orf68 CDC16 CEP68 CLU CNOT4 COL10A1 COL11A1 ENSA EPRS1 EPS8L2 ERAL1 FXYD5 GPC1 GPLD1 HADHA HUS1 JMJD7 MIA2 NOP14-AS1
PDE4DIP PPP2R5A TMEM97 WASF3 ZNF821 ZNF83

Gene set: CPC007 A375 24H-mls-0425600-10.0
